S-Adenosyl-L-methionine (disulfate tosylate)_H4
Homo sapiens, Harmonizome dataset Tahoe Therapeutics Tahoe 100M Perturbation Atlas

S-Adenosyl-L-methionine (disulfate tosylate) perturbation in H4 cell line (Tahoe Therapeutics)

Set type: drug perturbation
Association: gene-drug perturbation associations by differential expression of gene following drug perturbation
Measurement: gene expression by RNA-seq

Increased expression (100):
- COL6A3 (collagen type VI alpha 3 chain)
- NALF1 (NALCN channel auxiliary factor 1)
- ZC3HAV1 (zinc finger CCCH-type containing, antiviral 1)
- ASPH (aspartate beta-hydroxylase)
- NAV1 (neuron navigator 1)
- EXT1 (exostosin glycosyltransferase 1)
- KCNQ5 (potassium voltage-gated channel subfamily Q member 5)
- PDE4D (phosphodiesterase 4D)
- NLGN1 (neuroligin 1)
- PTK2 (protein tyrosine kinase 2)
- HSP90B1 (heat shock protein 90 beta family member 1)
- COL5A1 (collagen type V alpha 1 chain)
- VCL (vinculin)
- ZNF804A (zinc finger protein 804A)
- PLOD2 (procollagen-lysine,2-oxoglutarate 5-dioxygenase 2)
- PDLIM5 (PDZ and LIM domain 5)
- MYH9 (myosin heavy chain 9)
- HNRNPA2B1 (heterogeneous nuclear ribonucleoprotein A2/B1)
- FN1 (fibronectin 1)
- DOCK5 (dedicator of cytokinesis 5)
- PRSS23 (serine protease 23)
- ZSWIM6 (zinc finger SWIM-type containing 6)
- PLEC (plectin)
- DST (dystonin)
- MAD1L1 (mitotic arrest deficient 1 like 1)
- KYNU (kynureninase)
- NAV3 (neuron navigator 3)
- GNG12 (G protein subunit gamma 12)
- AGAP1 (ArfGAP with GTPase domain, ankyrin repeat and PH domain 1)
- ABL2 (ABL proto-oncogene 2, non-receptor tyrosine kinase)
- FUS (FUS DNA/RNA binding protein)
- ERC1 (ELKS/RAB6-interacting/CAST family member 1)
- ACTG1 (actin gamma 1)
- ARHGAP24 (Rho GTPase activating protein 24)
- RAPGEF6 (Rap guanine nucleotide exchange factor 6)
- PRKCA (protein kinase C alpha)
- CALR (calreticulin)
- GNB1 (G protein subunit beta 1)
- CDK14 (cyclin dependent kinase 14)
- TGFBI (transforming growth factor beta induced)
- KCNMA1 (potassium calcium-activated channel subfamily M alpha 1)
- INTS6 (integrator complex subunit 6)
- AK1 (adenylate kinase 1)
- SCLT1 (sodium channel and clathrin linker 1)
- KDM3B (lysine demethylase 3B)
- NAALADL2 (N-acetylated alpha-linked acidic dipeptidase like 2)
- HSD17B12 (hydroxysteroid 17-beta dehydrogenase 12)
- WLS (Wnt ligand secretion mediator)
- COL27A1 (collagen type XXVII alpha 1 chain)
- ASPM (assembly factor for spindle microtubules)
- DGKI (diacylglycerol kinase iota)
- AJAP1 (adherens junctions associated protein 1)
- PRPSAP1 (phosphoribosyl pyrophosphate synthetase associated protein 1)
- EXOC4 (exocyst complex component 4)
- SMURF2 (SMAD specific E3 ubiquitin protein ligase 2)
- DDX5 (DEAD-box helicase 5)
- ITGB3BP (integrin subunit beta 3 binding protein)
- PMEPA1 (prostate transmembrane protein, androgen induced 1)
- IQCJ-SCHIP1 (IQCJ-SCHIP1 readthrough)
- FHL2 (four and a half LIM domains 2)
- BPTF (bromodomain PHD finger transcription factor)
- HDAC9 (histone deacetylase 9)
- COMMD10 (COMM domain containing 10)
- CUX1 (cut like homeobox 1)
- PLAGL1 (PLAG1 like zinc finger 1)
- WWOX (WW domain containing oxidoreductase)
- XYLT1 (xylosyltransferase 1)
- TMED9 (transmembrane p24 trafficking protein 9)
- IGF2 (insulin like growth factor 2)
- BACE2 (beta-secretase 2)
- PPP1R15A (protein phosphatase 1 regulatory subunit 15A)
- RRM2 (ribonucleotide reductase regulatory subunit M2)
- AHRR (aryl hydrocarbon receptor repressor)
- ATXN1 (ataxin 1)
- ZSCAN5A (zinc finger and SCAN domain containing 5A)
- HIVEP2 (HIVEP zinc finger 2)
- TENM3 (teneurin transmembrane protein 3)
- LRRTM4 (leucine rich repeat transmembrane neuronal 4)
- BRIP1 (BRCA1 interacting DNA helicase 1)
- PRH1 (proline rich protein HaeIII subfamily 1)
- KDM4B (lysine demethylase 4B)
- OXR1 (oxidation resistance 1)
- GLIPR1 (GLI pathogenesis related 1)
- EEF1A1 (eukaryotic translation elongation factor 1 alpha 1)
- MYO1E (myosin IE)
- CRIM1 (cysteine rich transmembrane BMP regulator 1)
- BNIP3L (BCL2 interacting protein 3 like)
- SEMA3A (semaphorin 3A)
- PPP6R3 (protein phosphatase 6 regulatory subunit 3)
- PALLD (palladin, cytoskeletal associated protein)
- CMIP (c-Maf inducing protein)
- SLC4A7 (solute carrier family 4 member 7)
- MCL1 (MCL1 apoptosis regulator, BCL2 family member)
- FAF1 (Fas associated factor 1)
- POTEF (POTE ankyrin domain family member F)
- PTCHD4 (patched domain containing 4)
- RBM6 (RNA binding motif protein 6)
- SPMIP6 (sperm microtubule inner protein 6)
- N4BP2L2 (NEDD4 binding protein 2 like 2)
- SKI (SKI proto-oncogene)

Decreased expression (100):
GAPDH NDRG1 CXCL8 FTL NAMPT STC1 IGFBP3 P4HA1 HSP90AB1 HILPDA IGF2BP3 CADM1 ITGA2 PDIA3 LMAN1 FAM13A MMP12 CNOT2 RTN4 DGKD VIM RPLP1 FTH1 SMAD3 LOC112694756
ENO1 ZCCHC7 EGR1 LOX KMT2E MXI1 FNDC3B GOLGA4 GBE1 ATP13A3 UBA6 PGK1 GOLGB1 EIF1 PKM SEPTIN7 RPL28 PIK3C2A GLIS3 INHBA YWHAZ TXNIP RLF GLG1 ZBTB20
SRP54 LIMS1 ABCA1 COPB1 MBD5 PHF21A LCORL USP37 PHLDA1 HDLBP TNFRSF10B FOSL1 PCBP2 MDM2 RACK1 RBPJ SBF2 CLEC1B ANKRD17 MAP3K2 COPA GARS1 ZNF395 KLF7 ERO1A
RPS12 COPB2 KMT2A RPS6 RALA ERRFI1 UBR2 JMJD1C USP3 TPI1 ZNF292 MAP4K4 SUCO AVL9 RPL12 SEC31A WDFY1 HSPD1 SETD5 RAB6A UBE2R2 CD109 RBM39 WWTR1 SFXN1
